Organism: Homo sapiens
Source: Harmonizome dataset Tahoe Therapeutics Tahoe 100M Perturbation Atlas
Set type: drug perturbation
Association: gene-drug perturbation associations by differential expression of gene following drug perturbation
Measurement: gene expression by RNA-seq

Increased expression (100):
- HSP90B1 (heat shock protein 90 beta family member 1)
- HSPA5 (heat shock protein family A (Hsp70) member 5)
- GAPDH (glyceraldehyde-3-phosphate dehydrogenase)
- SLC12A2 (solute carrier family 12 member 2)
- TXNIP (thioredoxin interacting protein)
- LMO7 (LIM domain 7)
- EEF2 (eukaryotic translation elongation factor 2)
- GOLGA4 (golgin A4)
- MDM2 (MDM2 proto-oncogene)
- RNF145 (ring finger protein 145)
- SLC7A11 (solute carrier family 7 member 11)
- MBNL2 (muscleblind like splicing regulator 2)
- CALR (calreticulin)
- GFPT1 (glutamine--fructose-6-phosphate transaminase 1)
- CEMIP2 (cell migration inducing hyaluronidase 2)
- TNFRSF10B (TNF receptor superfamily member 10b)
- FTH1 (ferritin heavy chain 1)
- IARS1 (isoleucyl-tRNA synthetase 1)
- SPTBN1 (spectrin beta, non-erythrocytic 1)
- NEBL (nebulette)
- WAC (WW domain containing adaptor with coiled-coil)
- RAB3GAP1 (RAB3 GTPase activating protein catalytic subunit 1)
- EPS8 (EGFR pathway substrate 8, signaling adaptor)
- LGR4 (leucine rich repeat containing G protein-coupled receptor 4)
- EIF1 (eukaryotic translation initiation factor 1)
- KMT2E (lysine methyltransferase 2E (inactive))
- EXT1 (exostosin glycosyltransferase 1)
- ATXN1 (ataxin 1)
- PDIA4 (protein disulfide isomerase family A member 4)
- ATP2B1 (ATPase plasma membrane Ca2+ transporting 1)
- ANKRD11 (ankyrin repeat domain 11)
- HSPA8 (heat shock protein family A (Hsp70) member 8)
- EREG (epiregulin)
- ZFAND3 (zinc finger AN1-type containing 3)
- HERPUD1 (homocysteine inducible ER protein with ubiquitin like domain 1)
- PABPC1 (poly(A) binding protein cytoplasmic 1)
- DNAJC3 (DnaJ heat shock protein family (Hsp40) member C3)
- ANKRD17 (ankyrin repeat domain 17)
- DSCAM (DS cell adhesion molecule)
- CNOT1 (CCR4-NOT transcription complex subunit 1)
- TFG (trafficking from ER to golgi regulator)
- PDIA3 (protein disulfide isomerase family A member 3)
- TGFBR2 (transforming growth factor beta receptor 2)
- BRD2 (bromodomain containing 2)
- GARS1 (glycyl-tRNA synthetase 1)
- RNF43 (ring finger protein 43)
- COG5 (component of oligomeric golgi complex 5)
- CDH17 (cadherin 17)
- P4HB (prolyl 4-hydroxylase subunit beta)
- PUM2 (pumilio RNA binding family member 2)
- NFAT5 (nuclear factor of activated T cells 5)
- PDZD8 (PDZ domain containing 8)
- SEC31A (SEC31 homolog A, COPII component)
- RBM39 (RNA binding motif protein 39)
- AFF1 (ALF transcription elongation factor 1)
- KLF5 (KLF transcription factor 5)
- MBNL1 (muscleblind like splicing regulator 1)
- RAB1A (RAB1A, member RAS oncogene family)
- POF1B (POF1B actin binding protein)
- ERRFI1 (ERBB receptor feedback inhibitor 1)
- SEL1L (SEL1L adaptor subunit of SYVN1 ubiquitin ligase)
- DDIT4 (DNA damage inducible transcript 4)
- ARL15 (ARF like GTPase 15)
- PHF3 (PHD finger protein 3)
- NUP58 (nucleoporin 58)
- HIVEP2 (HIVEP zinc finger 2)
- GPCPD1 (glycerophosphocholine phosphodiesterase 1)
- SLC38A2 (solute carrier family 38 member 2)
- HSP90AB1 (heat shock protein 90 alpha family class B member 1)
- HDLBP (high density lipoprotein binding protein)
- LDHA (lactate dehydrogenase A)
- SHROOM3 (shroom family member 3)
- PSME4 (proteasome activator subunit 4)
- KDM3A (lysine demethylase 3A)
- GAREM1 (GRB2 associated regulator of MAPK1 subtype 1)
- NEK7 (NIMA related kinase 7)
- RPS2 (ribosomal protein S2)
- KITLG (KIT ligand)
- GSK3B (glycogen synthase kinase 3 beta)
- TNKS (tankyrase)
- FNDC3B (fibronectin type III domain containing 3B)
- ZSWIM6 (zinc finger SWIM-type containing 6)
- USP47 (ubiquitin specific peptidase 47)
- JAK1 (Janus kinase 1)
- TNFRSF21 (TNF receptor superfamily member 21)
- EEF1A1 (eukaryotic translation elongation factor 1 alpha 1)
- MUC13 (mucin 13, cell surface associated)
- TRA2A (transformer 2 alpha homolog)
- MYO5B (myosin VB)
- COPA (coat protein complex I subunit alpha)
- NCKAP1 (NCK associated protein 1)
- OGA (O-GlcNAcase)
- TES (testin LIM domain protein)
- GDF15 (growth differentiation factor 15)
- LURAP1L (leucine rich adaptor protein 1 like)
- NPM1 (nucleophosmin 1)
- NDRG1 (N-myc downstream regulated 1)
- FOXJ3 (forkhead box J3)
- ARIH1 (ariadne RBR E3 ubiquitin protein ligase 1)
- MTHFD2 (methylenetetrahydrofolate dehydrogenase (NADP+ dependent) 2, methenyltetrahydrofolate cyclohydrolase)

Decreased expression (100):
PTMA, NPSR1, TMSB10, ATP1B1, TPT1, MUC6, NALF1, GRIN2B, KRT18, S100A6, CD55, GREB1L, HSP90AA1, MUC5AC, TPM4, CEMIP, ITGA6, FLNB, ALCAM, ANXA2, CALB1, LAMA4, ACTG1, RPL35A, KRT8,
MUC17, TFF1, RNF217, RPS6, LMNA, SLC35F3, PITPNC1, MT2A, CEACAM5, SERPINB1, ANTXR2, TNS4, GCC2, ACTN4, MAML2, FERMT1, BCAT1, PPARG, SOX4, ONECUT3, PSD3, AGAP1, POTEF, TFF3, HMGB1,
IER3, EZR, KRT19, KLK10, F3, FHIT, ITGB4, SH3D19, AHNAK, FOSL1, ST3GAL1, PRSS3, RPL9, RIN2, SERPINE2, RPS24, EHBP1, SLC2A1, IMMP2L, LGALS3, FUT8, ESYT2, DIAPH2, LSAMP, GBE1,
DENND1A, MUC5B, HMGA1, ARHGAP6, RPL37A, PERP, PTPRR, TUBA1B, RAD51B, CCND1, TUBB4B, CSTB, KPNB1, FRMD5, SAMD5, RPS8, GTF2IRD1, RPL34, ASPH, EEPD1, PTPRK, PDE4D, LAMB3, RPS19, ZBTB7A

Set: Vemurafenib_LS 180
Vemurafenib perturbation in LS 180 cell line (Tahoe Therapeutics)
